Hydrazine-45 mg/kg in Water-Rat-Kidney-5d
Rattus norvegicus, Enrichr library DrugMatrix

Set type: genes differentially expressed in rat or human cells and tissues after a compound
Resource: https://ntp.niehs.nih.gov/drugmatrix/

Up-regulated or higher (426):
Aadat, Abcb10, Abhd14b, Abhd17c, Abi1, Acaa1b, Acadm, Acsl1, Acsm2, Acy1, Adi1, Adipor2, Adora3, Afg3l2, Auh, Agxt2, Ak3, Akr1a1, Akr7a3, Alcam, Ammecr1l, Anapc2, Anapc5, Ankrd13c, Anp32a,
Anp32e, Ap2m1, Aqp4, Arid2, Atad1, Atf3, Atp1b1, Atp5f1a, Atp5mc2, Atp5mc3, Atp5pb, Atp5po, Atp6ap2, Atp6v1a, Atp6v1c1, Bach1, Banf1, Bckdk, Bex3, Bgn, Bkgd, Bmpr2, Bri3, Bsg, Btbd2,
Bzw1, C10h5orf15, C17h6orf62-ps1, C1h11orf58, C1qa, C1qb, C1qbp, C1qc, Ca2, Calm2, Calm3, Canx, Capg, Cavin1, Cbx6, Ccdc47, Ccn2, Cd48, Cd63, Cdc42, Cdc50a, Cdh1, Cdk19, Cdkn1a, Cdkn1c,
Cdo1, Cela1, Ces1c, Cfl1, Chmp5, Churc1, Ciapin1, Cisd1, Cisd2, Clcnka, Cldn3, Cldn7, Clec4a3, Clic4, Clpx, Cmbl, Cmpk1, Cndp1, Col4a1, Col4a5, Coprs, Cops9, Copz1, Coq7, Cox15,
Cox5a, Cp, Cpne3, Creg1, Crem, Cryz, Csad, Csrp1, Ctla2a, Ctsd, Ctsl, Ctss, Cul3, Cxcl10, Cxxc5, Cycs, Cyp26b1, Cyp2e1, Cyp4a8, Dab2ip, Dcn, Ddx6, Depp1, Dlat, Dpp4,
Dstn, Echs1, Efr3a, Egln1, Eif3a, Eif5, Emc10, Emc3, Enpep, Epcam, Ephx2, Eps8, Esd, Espn, Etf1, Etnk1, Fbln5, Fbxw5, Fcgr3a, Fh, Fkbp5, Fstl1, Fth1, Fxyd2, G6pc1,
Gabarap, Gadd45a, Galm, Galnt2, Gatm, Gclc, Gclm, Gda, Gdi2, Ggh, Gk, Glod5, Glul, Gpx3, Grem1, Gsta2, Gstp1, Gstt3, H1f0, Hadh, Hadhb, Hao2, Herpud1, Hibadh, HIST1H4B,
Hmga2, Hmgn1, Hmgn3, Hnrnpa1, Hnrnpk, Idh3g, Ifngr1, Igfbp5, Il6st, Immt, Inhbe, Ipmk, Irf7, Itm2c, Itpa, Itprid2, Ivns1abp, Kcna2, Kgd4, Klf6, Klf9, Pnp, Lamp1, Ldha, Ldhb,
LOC685548, LOC690109, Loxl2, Ltap1, Lypla2, Macrod1, Macroh2a1, Maf, Magt1, Mal2, Manba, Map2k1, Map3k12, Mapk6, Mcee, Mdh1, Mdh2, Me1, Med1, Mgp, Mgst1, Micos10, Minpp1, Mpc1, Mpp1,
Mrfap1, Mrpl16, Mrpl17, Mrpl43, Mrpl45, Mrps12, Msl2, Mtarc2, Mtch2, Mtmr2, Mtpn, Nat8f3, Ndel1, Ndfip1, Ndrg1, Ndufa3, Ndufaf8, Ndufb11, Ndufb5, Ndufb8, Nedd4, Nfib, Ninj1, Nipsnap1, Nit1,
Nnt, Notch2, Npm1, Nupr1, Osbpl9, P4hb, Pacc1, Palm2akap2, Pals1, Pawr, Pbld1, Pccb, Pck1, Pcolce, Pdia3, Pdk2, Pecr, Peli1, Per1, Pgam1, Pgk1, Pgrmc1, Phb2, Pi4ka, Plau,
Plekhb2, Plpp3, Pmpca, Pmvk, Pnpla2, Pnrc1, Popdc2, Ppfia4, Ppm1b, Ppp1cc, Ppp1r1a, Ppp1r1b, Ppp2ca, Ppp2r1b, Ppp3ca, Prdx1, Prelid1, Prodh2, Prpf4b, Psma4, Psma6, Psmg1, Pttg1ip, Pxmp4, Pyroxd2,
Qki, Rab17, Rab29, Rack1, Rapgef5, Rbm8a, Rbpms, Rbpms2, Retsat, Rfk, RGD1561181, RGD1564906, Rhcg, Rheb, Rhoa, Rin2, Rnf166, Rnls, Rnpep, Rpl10a, Rpl23, Rpl39, Rps10, Rps3a, Rps8,
Rraga, RT1-Da, Sc5d, Sdcbp, Sdhb, Sdhd, Sec22b, Selenop, Serp1, Sertad2, Slc22a12, Slc22a5, Slc25a3, Slc25a52, Slc27a2, Slc4a4, Slco1a1, Slco1a8, Smpd1, Snx3, Snx5, Sod2, Sparc, Spon1, Spp1,
Spsb1, Sptbn1, Srrm2, Srsf5, Stard10, Stat3, Stmn1, Stt3b, Stx7, Sult1a1, Sult1c2a, Sumo3, Swi5, Sypl1, Tacr1, Tceal9, Tfrc, Thada, Timm17a, Tle5, Tmbim6, Tmed2, Tmed7, Tmed9, Tmem134,
Tmem147, Tmem167b, Tmem183a, Tmem252, Tmem50a, Tmem50b, Tmlhe, Tnc, Tnfrsf12a, Tnip1, Tnpo3, Tns1, Tob2, Tollip, Tor1aip1, Tpm2, Tpm4, Tprg1l, Tpt1, Tsc22d1, Tsc22d3, Tsc22d4, Tsen34, Tsn, Tspan3,
Txnip, Uap1l1, Uba2, Ube2b, Ube2j2, Upb1, Uqcrc2, Use1, Uso1, Usp2, Utp3, Vdac2, Vdac3, Vezf1, Vmp1, Wbp1l, Wdfy1, Wls, Ybx1, Ybx3, Yme1l1, Zbtb7a, Zeb1, Zfand6, Zfp354a,
Znrf1

Down-regulated or lower (174):
Atp5mf Ccng1 Zfp36l2 Mrps5 Myh9 Ptcd3 Sostdc1 Mrps7 Dynll1 Jun Btg2 Rreb1 Acsl4 Fos Rassf5 Rpl29 Cr1l Gldc Marchf6 Hnmt Dnajc15 Rida Xylb Pabir1 Lrpap1
Hand1 Ccl2 Osgin1 Grhpr Anxa1 Slc3a1 Hspa8 Egf Pdcd2 Rpl10 Ncbp1 Ramp2 Papss1 Selenof Rbp1 Hspa5 Apoe Ctsh Baat Nlgn2 Cltrn Scoc Ndufv2 Tgoln2 Babam2
Cdhr5 Timm10 Tmem205 Sars1 Pklr Fahd2a G0s2 Dio1 Hsd11b2 Cops4 Tst Manf Defb1 Slc22a1 Gucy1b2 Kctd6 Umod PTHR1 Klk1b3 Fuca1 Zfp36 Oplah Fam20c Lrp2 Ip6k1
Abca2 Hpn Cubn Crtap Tln1 Junb Chchd3 Haao Msrb1 Rps17 Mrps33 Slc6a8 Rpsa Perp Rpl6 Uqcc2 Cstb Dcxr Atrnl1 Hs1bp3 Samm50 Chst10 Psmc2 Wbp2 Rpl32
Hsbp1 Ren Khk Pfdn5 Acat1 Zfp36l1 Gal Btf3 Nsmaf Bola1 Tmem51 Jade1 Crym Ghdc Ibsp Acadvl Folr1 Rab11a Kmt2b Hspe1 Kank1 Chordc1 Asic3 Cltc Ccdc126
Ahcy Eci3 Spp2 Slc22a2 Rdh16 Arhgef18 Tmem14c Txn1 Pgcka1 Nid2 Cox7b Glb1 Rps11 Nme2 Pcsk7 Slc25a25 Ndufa5 Gsta3 Calml4 Polr2f Ndufs6 Vps51 Rps15 Grpel1 Map4k3
Rrp7a Galnt11 Timm8a1 Prph Cand1 Apcs Mrps35 Slc22a18 Rps20 B3galnt1 Eef2 Gnb1 Slpi Rps6 Adamts1 Smad5 Anpep Nfe2l2 Vegfa Id3 Rbis Uqcrh Nptxr Comt
